Organism: Homo sapiens
Source: Harmonizome dataset LINCS L1000 CMAP Signatures of Differentially Expressed Genes for Small Molecules
Set type: small molecule perturbation
Association: gene-small molecule associations by differential expression of gene following small molecule perturbation
Measurement: gene expression by L1000 assay

Increased expression (116):
ODC1 PRSS3 KRT6B STK26 PTPN12 LGALS8 LCN2 RAB38 S100B SPRY4 KCTD5 SIK3 SAT1 RAB31 TGFA SPHK1 IER3 TNFAIP3 RGS16 CHMP2B MYO1B C3orf52 TENT5A LPXN NDRG1
TRIB1 SERINC5 MYO10 NRCAM PPIF NFKBIA MAN1A1 MMP1 MSX1 LIF HOMER2 HES1 S100A2 TNIP1 CREB3L2 AREG IL13RA2 SLC19A2 DPT COL10A1 CDKN1A HIPK2 GFPT2 HERPUD1 PLAU
PRKCD LGALS3 RHOQ CFB KCNK1 CTSB IFI27 CXCL2 HBEGF SOD2 PTHLH PI3 DHRS7 PMEPA1 STC1 1060P11.3 IL6 CCL20 TLR2 GPM6B ASPN APOD NFIL3 COL15A1 MICAL2
SERPINF1 EGR3 RCAN1 MREG POLR1C PLAT GFPT1 GEM DUSP5 SOX4 CXCL6 SERTAD2 SERPINA1 CXCL3 CXCL5 CXCL1 HMOX1 INHBA MPZL1 NFKBIE CXCL8 DNAJB9 TNFAIP6 MTSS1 ISG20
DDR1 EGR1 UBE2J1 IL1A CADM1 JUNB SOX9 NAMPT PHLDA1 NPC1 SFRP4 TFPI2 CSGALNACT2 MMP3 PTGS2 ICAM1

Decreased expression (78):
NDC80, MAF, CYFIP2, COLEC12, OXTR, CCNA2, MCM5, EFEMP1, CPS1, CDK1, BAG3, FBXO21, CBR3, PSIP1, FABP4, NEK2, COL5A1, ASPM, CDC25B, LYPD1, PODXL, HMG20B, ACTC1, IMPA2, AKAP7,
HMGB2, PIK3C2B, LIG1, USP1, WEE1, DGLUCY, BIRC5, PDGFA, CAT, BDNF, DPYSL3, CDKN2C, PRIM1, KRT15, TACC3, PCNA, HMMR, TMEM97, ACTG2, FLRT2, PRR7, PGRMC2, F12, FAM13A, DAPK1,
DDB2, TOP2A, DLGAP5, PLSCR4, B3GNT1, MCM2, DIPK1A, TRMT5, MATN2, NTS, NUSAP1, HADH, CENPA, PLK1, CDKN1B, MID1, PBX1, KIF20A, MN1, ADH5, FHL1, DNMT3B, SLCO1B3, PLAC8, ACAT2,
ADGRG6, BASP1, IGL

Gene list: BRD-A15079084_phorbol-12-myristate-13-acetate (PMA)_SKLU1_6.0_h_10.0_um
